# GPR139 knockdown 96h A375

Organism: Homo sapiens
Source: Enrichr library L1000 Kinase and GPCR Perturbations
Set type: genes differentially expressed after knockdown, knockout, mutation or overexpression of the named gene
Resource: https://clue.io/

Up-regulated or higher (300):
OSM PCDHGA11 SEMA6A CDH6 NME6 EIF3A CCSER2 LBP POLR1B PLCB3 CCDC28A ADAMTS6 SLC25A31 IPO9 MYF5 LGI1 TTI2 ZNHIT1 SULT1B1 PTK6 MAPK8IP3 APAF1 FOXD3 LINC00588 MEF2D
BAHCC1 CXCL13 CHST3 CDH2 ZC3H7B GP6 HTR1A SPN ORC3 INTS14 TNFRSF25 CP LINC01587 SCP2 AKAP12 PLAA CYP7A1 LOC644450 TNMD HDAC11 CCDC92 MATN4 SLC4A10 GOLGA2P5 SLC25A30
VPS4A NOX5 TEX28 DYNC2I1 PRKACA C10orf88 NEUROG2 MKRN3 KIN ZNF821 SNTG2 PAPOLB NKX2-8 RRAGC RPS6KC1 SH2D2A ESPN KCNG1 AP4E1 GUCA1B ZNF160 SFRP5 ABCG4 CST8 STX7
HNRNPA3P1 ANKRD53 HDAC6 SCLY FTSJ1 ACSBG2 FGD1 APOBEC3F ATP8B3 FBXW12 GHR SORT1 CRH SLC12A4 SUGP1 ZNF492 HSD17B4 VPS4B SMC6 ANKZF1 LRRC31 JAK3 PENK PRPF18 TMEM238L
SWAP70 LINC00597 ZNF721 ADAM20 SLCO5A1 ADH1C NBR2 NF2 POGLUT2 ABCC9 PTENP1 CLDN9 FANCL RBFA ZNF274 COLQ B4GALT1 PTCH2 TRIP12 PIDD1 TNFRSF10D FCN2 MTRF1 PDC ETV1
HOXA2 CRNN TRPV4 RAB9BP1 CNNM1 SIRAL2 GNPTAB UGT2B15 NAV3 DDR2 KCNC3 MYO9B ZNF623 ADCYAP1R1 NOP14-AS1 H6PD ANGPTL8 TNFRSF8 ACTL7B COQ8B EPS8L3 HOXC6 RANBP17 NGB TEX12
RSU1 CD5L ZFP36 ARHGEF40 POU1F1 GH2 TMPRSS5 MEOX2 AKAP8 FAM106A ZFPL1 NRIP2 SLC22A3 GPN3 SMG7-AS1 EBF2 SF3B5 ILRUN GFPT1 ATXN7L3B CRABP1 XYLB STK10 INPP5F TSHB
DDX46 KDM5A DLX6 NDUFB8 KCTD17 DMC1 SIGLEC8 PRDX6 RAB40A KIR3DL1 TBX1 LBX1 ZNF277 SIX5 CTAGE1 GDAP1 AGL BCL2L11 GUCA2B FGFBP1 DOCK6 SBSPON BAIAP2 TUBGCP2 NCDN
CYP2W1 LHCGR KRT3 TGFB2 FAM135A YME1L1 TBX19 APBB3 MOCOS RAPGEF3 ITSN2 ZMYM5 PNN NAG18 KCNA4 SV2C IGHD NEURL1 CHAT CXCR5 SPCS3 PHF10 RTL8C TBXT CDC14A
SLC22A17 ACAD8 ADGRG6 MLNR SSTR5 FEM1C COL8A1 BAHD1 TEX14 ZBTB22 ALLC TMED10 IGF2-AS FKBP4 CACNA1B CEP41 ATP6V1F DAPP1 SLC66A2 GLMN FASN ASIC1 COX6A2 TEP1 LOC100127886
HCRTR1 CNGA3 EFNA2 YTHDC1 VPS37B EIF4G2 FGF21 KAZN SPEF1 CTSF KLHL25 TADA2A RNF17 RIF1 CLCN4 SLC16A8 MAPK6 MPDZ HKDC1 SLC14A2 UTP6 VPS39 AMDHD2 CBARP AMPD2
KIF25-AS1 OR2F2 RNF5 NOVA1 PEX11B PCMTD2 SLC25A28 PRDM8 SCUBE3 GGCX RAVER2 AGGF1 SPSB3 SS18 STUB1 FBXO24 FAM66D CD84 FYN ANKRD36BP2 ZNF669 PLA2G15 PHF7 RPS6KA6 ZNF205-AS1

Down-regulated or lower (300):
CD99 TTC33 DYNLT3 VPS13D ASF1B OTUD7B KAT2B TRIM14 PNMA1 ADGRG3 PANX1 ABHD3 PCNT AP1G1 SAP30L DAD1 PRKAR2A CCDC71 PDK1 RRM2 RAG2 KIF11 MARK3 ANKRD2 GTF2IRD1
ATXN7L1 GPNMB BMP3 LSM5 PPIEL AGAP2 TLCD3A AUNIP COX11 SHLD2 PRDM5 FBXO41 GOLGA1 PCGF1 ABCC8 KSR1 LOC400084 SEC24B ZNF34 GJA4 RESF1 ERAP1 PSMC3 YY2 DENND4B
TUBG2 UGT8 PCDH12 ADCY8 INSIG1 CENPO GINS3 FFAR2 DROSHA ARHGAP33 SLC25A10 GDF9 NCOR1 RNFT2 VDAC3 PKMYT1 MT1G DERA LRP6 CPNE6 GMCL1 EPM2AIP1 DLX4 CGRRF1 CA2
FTCD PEX6 ENOX2 ARHGEF15 PLXDC1 PSMC6 TRIM15 RFXANK THOP1 DNAAF8 SNTB2 MAP4K2 KRTAP5-9 FRMD4B RGS19 CYP2U1 PATZ1 CCDC70 NCKIPSD LCK CEP55 CEBPB ASIP RXRB SMURF2
EMC1 WDR25 FKBP6 SMG7 AIDA TPGS2 RAD51AP1 CCR3 B9D1 RFWD3 TMEM158 BBC3 CYP19A1 NOP10 NDST4 OTOF TMSB10 CA5B HOXC10 HOXB9 RNF128 PLEKHG6 ZNF14 MAN2C1 C2orf72
SIRPB1 CAMK2A TRIP11 ORMDL2 SLC25A20 USP4 RCE1 C1QL1 DDX47 BSG IKZF4 EFR3A SECISBP2 MMP11 EPN2 RAB11B FEN1 MT1X AGMAT LSM3 SYT11 RERE CASP10 BPNT2 HIRIP3
HHIPL2 ARHGEF5 SZT2 MAD2L1 FABP4 ENTREP2 IGSF6 MTERF4 PVT1 FOXJ3 FKRP PRRG2 PKP3 GPR12 HPN GTPBP2 UCP3 MIS12 TMPRSS3 SNPH GMEB1 GP5 DLG4 FOXE3 KCNA2
NEB EIF2B4 TRD SMC3 CCNE1 ZNF35 SCN4A ZFP64 PRSS53 HACD1 ADGRG1 AGAP1 TMCC2 NEK2 ASAP3 CDH7 INKA2 ITGB4 ISCA1 ANKMY1 PSRC1 NDC80 EMCN MTHFR APH1A
OTULINL HTR3B SLC28A1 KLRD1 SLC30A5 COMMD4 LRRC15 TYRO3 PMS2P5 KLHL18 KCNA3 TOP3A HSPA1L AMELX CEP76 MBD4 TRIP13 ZNF613 PGD CXCR6 SEC31B PRF1 OPN3 PLXNB1 H2BC11
NHEJ1 SHB HOXB2 CELA3A TMPRSS4 HEG1 MAS1 NKX2-5 PAX9 CARHSP1 CD302 LONRF3 JPH3 ECH1 TMEM212 PPP2R5A SLC7A9 KIF3C ZBTB7B PHF8 GLCE RPS29 ETF1 ZFHX3 CYTH1
NSD3 NGRN HLA-F-AS1 PYCR1 DIAPH3 APOC1 ZNF692 PLEKHA1 GLB1L PRPSAP2 KALRN ZBTB7C SMARCD1 WDR44 WASHC3 CDC20 ERCC4 TRIM2 HMGXB3 PAXBP1 A1CF FOXI1 AP5S1 TNFRSF10C A4GALT
ZNF76 FYB1 ARMCX4 GNMT SNX17 NCAPG2 F13A1 MSX2 PTOV1 HDGF SLC22A6 ZNF395 HLA-E ALOXE3 RPL39 LRP1 PRICKLE3 FBXL14 MMP25 NUMB PLA2G4A APOL6 EGF TIMELESS ARPP19
